# CPC015 MCF7 6H-vinblastine sulfate-10.0

Organism: Homo sapiens
Source: Enrichr library LINCS L1000 Chem Pert
Set type: genes differentially expressed after treatment with a drug or compound
Resource: https://clue.io/

Up-regulated or higher (18):
DICER1, NCR3, STUB1, FOXC2, MAP2K2, PLPBP, GAPDH, OR7A5, TM4SF1, MT1G, ASPN, HSP90B1, H2BC8, NBR1, MTMR7, MEIS3P1, MARS1, PGGT1B

Down-regulated or lower (7):
- PTPRK (protein tyrosine phosphatase receptor type K)
- CCDC92 (coiled-coil domain containing 92)
- CTNNA1 (catenin alpha 1)
- ITSN1 (intersectin 1)
- CDK16 (cyclin dependent kinase 16)
- AGL (amylo-alpha-1,6-glucosidase and 4-alpha-glucanotransferase)
- ATXN1 (ataxin 1)
